Gene list: MCF7 SL-327 100NM 24H
Species: Homo sapiens
Database: Enrichr library Sciplex Drug Perturbation Signatures 2025
Set type: genes differentially expressed after treatment with a drug or compound
Resource: https://jaspar.elixir.no/

Up-regulated or higher (498):
HS6ST1, EHMT1, SETD5, ZNF106, BCAS3, PTBP2, PHLPP1, CUX1, UBP1, NRG3, PSD3, RAPH1, ANK3, PEX11A, LURAP1L, WWOX, KRT18, SCUBE2, HS2ST1, TMBIM6, FTO, MED13, PCYOX1, ZBTB46, FRYL,
KDELR2, ADRA2C, SLC30A6, CEP350, PSMB5, AP2A1, DIP2C, TBC1D4, FUCA2, MROH1, METTL9, N4BP2L2, FBXW7, GSK3B, ZXDC, DNAJC8, ILRUN, MXD4, ALCAM, JMY, CLPTM1, HNRNPU, UPF3B, ANAPC5, ZDHHC24,
CYBC1, NR6A1, BCAR3, ARHGEF11, ITGAV, HECW2, BMPR2, RMND1, GATA3, TENM3, OGDH, CTSD, GREB1L, ZFHX3, VAV3, PTK2, PLEC, MSI2, WDR45B, PIAS1, IGFBP5, CEMIP2, CTSA, TOR2A, ZYG11B,
ANXA7, BRAF, ORAI1, UBE2G1, FGF12, TBC1D5, CAPN1, UBR3, GPBP1L1, SULF2, DNAJB6, SPATS2, ESYT2, SQLE, DPP8, DNMT1, LLGL2, ASTN2, CHSY1, VEPH1, GRID1, ATP5F1C, BSG, TINCR, LAMP1,
SOX12, ARFGEF1, TSG101, NCAM2, CDK4, FHIP1A, LAMA5, SAP18, PNKD, CLOCK, ICA1, RSL24D1, JAK1, CXCL12, FHIP2A, SRGAP1, SLC6A14, CNKSR3, SIAH2, HADHB, SPTSSB, PPIC, COPB2, SAMD12, CUEDC1,
EIF4E, FDPS, ST8SIA6, TMEM131, USP34, FIGN, ELOVL2, INSIG1, PATJ, AFDN, SYT10, PRRC2A, STK24, GREB1, KTN1, LITAF, ERBB4, P4HTM, ARHGAP10, AK3, MAGI3, PSMD6, NHSL1, THRB, CCDC146,
KRT8, LMBR1, GOLGA2, CCNB1, NBEA, KIAA0825, HERC4, DOCK4, SOS1, TMEM64, MBD5, FLNB, DCPH1, CUL1, MED14, MBOAT7, SFMBT2, WDR45, KRT19, WDR37, ATRX, PDZRN3, PLCXD3, UBE2E1, CCSER1,
ATP2A3, BRI3BP, HUWE1, CFAP161, SCD, ARB2A, PPP1R13B, ZNF804B, SERINC1, MYOF, IGF2R, ARHGEF28, SLC25A29, PGPEP1, RBFOX2, KIF21A, TUBB, DHX29, TTC6, IFT43, BCAR1, PLOD2, DRAM1, GOLPH3, COL12A1,
ZSWIM6, NMT1, SGMS1, PIGU, UBL4A, CRTC1, ZBTB4, TACSTD2, KATNBL1, AMZ1, KATNIP, CIZ1, HADHA, LTBP1, SPECC1, SCAI, TAB2, GOLGA3, GNGT1, XBP1, SLC38A1, UGGT2, GPR137, TBC1D9, ADCY6,
SRRM1, VPS72, ZSWIM8, RPS6KA3, PKM, RET, LARS2, BPNT1, GLO1, R3HCC1L, NCK2, OSBP, FOXN3, CDK1, PMEPA1, ATP2B1, STARD10, STC2, LPCAT1, SFXN2, KIAA1328, SLC9A1, SKAP2, DTNA, FXYD3,
LYPD6B, ATRNL1, DHTKD1, NAALADL2, GLRA3, ZC3H3, FAM13B, ARHGAP18, ANKS1A, HS3ST3A1, SCAPER, FBP1, SORCS2, DCDC2, SBF2, QPRT, RALGAPA1, USP48, EEF1A2, DHCR7, GATAD1, LRBA, CALCR, GDE1, RAMP3,
NCOA4, EEIG1, EIF2S2, SNX29, ROCK2, CERS4, DLG1, FAM107B, CCDC92, PCMTD1, KIAA0319L, KIF13A, RAB3D, NCOR1, TOM1L1, ABCC5, WWP1, GLG1, TMCC1, VEZT, HYOU1, SYTL4, CLSPN, RYK, MAST4,
HNRNPR, GNAS, ANKS1B, LUC7L, CELF1, ZCRB1, MAFB, ULK1, FAM168A, ABCA2, NRCAM, ADCY9, NINL, ERC1, BTG1, GIT2, NACC2, RIN2, TNK2, TMEM229B, PLD3, AKT1, PARD3B, MACROD2, CELSR1,
RLF, VCP, RNF150, NBEAL1, TRAPPC9, ARID2, TOM1L2, AKAP9, TNRC6A, CHD8, LRCH3, TLE5, SPINT2, DBI, H2AC6, AAK1, ENSA, GNB5, ANKRD50, NECTIN1, LARGE1, MAML3, BCAS1, RERE, PPIF,
PPP1R12A, PLXND1, CYB561A3, CALM1, ADCY1, PSMG2, EPS15, ATAD2B, ARHGEF12, GPC6, SIPA1L1, EP300, ARL15, HSPH1, EXOC6B, RGS6, RPL37, ST3GAL2, EIF4G3, GIGYF2, MACO1, SYT7, HOMER2, PLXDC2, GSN,
BBS9, ZNF83, CAB39L, NFE2L1, TPD52L1, CREBBP, VPS13B, GLCCI1, PHKB, ENTREP1, EPCAM, SMARCC1, CD151, BMP5, SLC16A7, TPBG, SLC38A2, FHIT, PTPRK, CTNND2, ARHGAP24, FCHSD2, MON2, CERS2, SPPL2A,
VIRMA, CARHSP1, ZHX3, CSTPP1, EXOC4, SPOP, BOLA1, ITPRID2, ZBTB38, PTPRJ, RPN1, ARRDC1, PTMS, EPHA6, MDGA2, TSLIG1, LPP, UBE2J2, ATPAF1, AOPEP, MAP7, PRKG1, HDAC1, PPM1H, MAST2,
GRHL2, MMP16, SNRNP70, NTN1, PDE7A, DIP2A, RTKN2, USP32, FRMD3, SMYD3, HSPB1, PCDHB16, GPR137C, MAP2K2, CRCP, ESR1, CSDE1, SLC39A6, TNPO1, TMEM164, GNPTAB, SLC24A3, TBC1D10A, BRWD1, PTP4A2,
FASN, P4HA1, ICMT, TIAM2, PHF21A, COL21A1, ARHGAP5, CCDC7, TUBB4B, GRIK5, CAMK2G, MMADHC, RABEP1, ARF1, STARD13, RBM4B, CA12, OSBPL11, PTPRG, PACS1, CKAP4, NINJ1, PHACTR2, MAPK10, CDR2,
FBXL5, NAV1, TMED8, PPCDC, TNRC6C, SRSF3, DHX32, COX7A2L, SNX9, ANKRD17, KIAA0232, GNA11, ARHGAP26, HS6ST3, CCAR1, NFAT5, CD47, HAUS1, NDUFV1, MALRD1, ADAMTS19, MAP4, ABI1

Down-regulated or lower (499):
SLC35F5, FANCI, RPL34, FAM20B, MTR, MYH9, S100A11, SYNE2, RPS6, LCLAT1, DLG5, RPL35A, ATXN1, GATAD2B, YAP1, PABPC1, CENPP, CSNK2A2, RPS5, ZC3H13, PSME1, GMDS, NCOA3, AKAP13, GALNT10,
PEAK1, MASTL, PPP6R3, CNOT10, LATS1, IFITM3, MZT2B, UBR5, AFF4, FLNA, YY1, PTPRS, MAPK1IP1L, RPL12, PARD6B, STT3B, PRRC2B, SLCO3A1, ABHD2, CAMSAP2, SIN3A, LOC102724023, SOX4, RSBN1, VHL,
KANSL3, CENPK, NCAPD2, KMT2C, RPS7, SLX4IP, ADAM10, TPR, TRRAP, CLDN3, AFAP1, EMCN, GNA13, GNAQ, SPPL3, PRKAR1B, PTEN, CBFA2T3, LGALS3BP, DCP2, RBM47, ATP5MJ, NOS1AP, PARP14, NFX1,
MARK3, RNF168, ANKRD28, LRP5, RPSA, GCC2, RPL32, SYCP2, NIPSNAP1, TANC2, RNF38, SH3BP5, PSMD12, LOC112694756, TMEM150C, TM9SF3, TPM1, EEF2, PDXK, TOMM20, PRDM2, FGD4, RPL37A, PDLIM5, AGR2,
ENAH, KLHDC10, PRR11, DNM1, SLC38A6, NHP2, ABCA12, MIDN, GFRA1, TASOR2, DENND4A, WDR35, TIMP3, TPM3, HAT1, NLN, ASH1L, ADGRG6, RAB1A, ZNF609, PLXNA4, DSTYK, RPLP0, MAPK6, TMSB10,
NECTIN2, MAP3K20, NPAS3, SLC39A11, NHERF1, ESRP1, FANCC, BCLAF1, ZFAND6, TP53, PRC1, RPS4X, ACTG1, MACC1, MRPL13, SSR1, UTRN, TOP2B, RAB40C, ACBD6, SLC7A2, ANKRD11, ZNF791, SLTM, ZFP64,
ACSL3, SIPA1L3, ZC3H14, YWHAZ, FBXO33, MCCC2, RAB11FIP1, DSPP, SYNGAP1, MYCBP2, PTPRA, MPP7, DSTN, ADAR, HELLS, UBE2E2, PRKDC, CLSTN2, MAP4K4, RPS19, RPL7A, NEBL, SMCHD1, ADD1, TPM4,
TIAM1, MRTO4, NARS2, ACAP2, NUP98, ZBTB35, MAMLD1, RPL8, SKA2, PCNX2, ATP5MC1, CENPE, SYTL2, AGO2, SLC7A1, LCOR, ARID4B, PLCB1, PBX3, BRIP1, SPIDR, ITGB1, MYO10, MGME1, RPS29,
KAZN, LDLR, RANBP9, NRIP1, CHD7, PCM1, BPTF, VAPA, RBL1, MKI67, PFKP, CCDC170, SAPCD2, STAU1, ZC3HAV1, RSF1, FN1, CTNNB1, TAF3, MLPH, POLE2, STAT1, VPS53, BCAS2, ARSG,
GTF2IRD1, RBM3, ATP2A2, CLIC4, PARP6, MCM7, PPP6C, APPBP2, TAF1, ITPKC, RBBP8, TBCD, MAP3K2, STX5, ADNP, CST3, IFI6, PREX1, CDK13, H3-3B, RPL10A, LMNB1, TNRC6B, JARID2, EMP2,
VMP1, HELZ2, ANXA4, TFDP2, SEMA3B, REV3L, UBE2B, RPL27, ETF1, RPL39, RAB31, TMED10, SMC5, TGFB1, MTDH, ZMYND11, XPO1, ZKSCAN1, ATAD2, RPRD2, RPL30, MECP2, UBA52, GOLGA4, RPL38,
SIDT1, SH3D19, USP36, RRP1B, SLC9A8, RPL13A, MYADM, CCND1, RHOA, GALK2, FANCA, RPS3, APOD, RIGI, WDPCP, NVL, FBXO28, TBL1X, MED13L, SELENOS, MDM2, RPL18A, PPP3CA, CENPF, FMN1,
SLC35D4, PSMD8, EPHA4, ZNF217, B4GALT1, IRS1, INSR, IMMP2L, SMAD3, SUPT16H, IGF1R, TRIM25, HIPK2, NUMA1, ANKIB1, GPATCH8, ECE1, ZNF592, RACK1, ZNFX1, NT5C2, EPC1, PHF14, ARPC4-TTLL3, RPLP1,
PUM2, IFI27, DDX6, WIPF1, TFF1, MYO5C, ZNF292, TRIM56, DNAJC1, SELENOI, KAT6B, PRKCE, RPS24, TAPBP, VAPB, SLC7A5, CBX5, DSCAM, MARCKSL1, ZNRF3, LDLRAD3, NFATC2IP, SDK1, PFN1, NCOA2,
EZH2, WEE1, SLC1A5, MTHFD1L, PRKRIP1, EIF4B, DEPDC1B, ENO1, CMYA5, FZR1, RNFT1, DDX42, TMEM245, EPS15L1, RPL29, RPL28, UBE2D2, RPL15, BCL2, CD81, EIF2S1, SEPTIN9, TSEN2, ZNF721, NDUFS1,
GPATCH2, UBE3C, LY6E, NT5C3A, OGA, NEDD9, SEMA3C, RHEB, RHOC, GAPDH, RERG, TUBGCP5, CYP20A1, SMIM44, LRIF1, PUS7, PDIA3, MBNL3, SLC25A5, RPS11, TRAP1, ZFAND3, NME1, RNASE12, IARS1,
TUG1, AVL9, PTGES3, MYBL1, AREG, SRRM2, ISG15, TCF7L2, RAB10, JUP, TMPO, NSMCE2, GRB2, SKIL, MAGT1, IBTK, RAB7A, AGAP1, MPP2, VTI1A, ARSD, PTRH2, SFPQ, TMEM120B, RPS9,
SYAP1, CPT1A, RABGAP1, PIP5K1A, TRIM37, KLF6, WWC3, EDF1, DIAPH3, DHX9, TPT1, RFX7, FOXO1, PFKFB3, ATXN3, GSE1, COL4A5, DCAF10, HMGN1, ATP9A, FRAS1, PPIG, DPM1, ZRANB3, RBM39,
NUP160, ZFP36L1, HERC6, WAPL, TRIM33, TRA2A, TASP1, NALF1, GABPB2, DIS3L2, LMX1B, RPS8, CYRIB, UGDH, UBE2D3, FAU, HEATR6, PPP4R2, SMURF1, SGCG, JPT1, PTGES2, RPL27A, HNRNPC, PRKCI,
ATG7, PBX1, DYNC1H1, RAPGEF1, ACTN4, DYNLL2, PCBD2, HCFC1, BMP7, MYO1E, LRIG1, ACTN1, DAAM1, PSPC1, R3HDM2, PKN2, LIN9, RPL18, FZD6, APBB2, ARID1B, ADARB1, EIF2AK2, DNPEP
